Perindopril (erbumine)_SW1417
Homo sapiens, Harmonizome dataset Tahoe Therapeutics Tahoe 100M Perturbation Atlas

Perindopril (erbumine) perturbation in SW1417 cell line (Tahoe Therapeutics)

Set type: drug perturbation
Association: gene-drug perturbation associations by differential expression of gene following drug perturbation
Measurement: gene expression by RNA-seq

Increased expression (100):
FTH1, MACC1, ARHGAP42, EPS8, SLC20A1, TXNIP, B4GALT5, LMTK2, GULP1, GCLC, TMEM106B, LUC7L3, VAPA, SP3, TXNRD1, SNX9, PUM2, PMEPA1, SREK1, PTEN, EGLN1, HIVEP2, ZNF148, PRRG1, ARHGEF12,
CLDN4, ZFP36, NEBL, PTBP2, ERBIN, BTBD10, ETV6, SESTD1, CLIP4, KRT80, CENPF, PPIG, LRRFIP2, CPEB4, TAB3, BCLAF1, HERC1, SMYD3, PPDPF, PSMA7, HUWE1, POTEF, VMP1, SFPQ, FAM3C,
AVL9, SAMD12, KMT2E, PDE4B, PLAUR, FNDC3A, USP47, NDUFV2, MKRN1, SRGAP1, ANKRD12, UBE3A, BRAF, RPL21, UBE2E3, MYOF, C1GALT1, TNS3, SYK, IL18, GPSM2, ITCH, PLEKHF2, ATG5, DCUN1D3,
ARGLU1, ATAD2B, NPEPPS, SECISBP2, NCEH1, ID2, MTUS1, RAB22A, GTPBP10, LATS2, SOCS6, CLDN3, SEC22A, MEF2A, AXIN2, KIAA1217, WDPCP, RBM12, MTMR3, BIRC2, UBXN4, CDK5RAP2, EEF1A1, SMC1A, ANK3

Decreased expression (100):
PTMA, IFRD1, PTPRN2, EZR, SMURF2, SDK1, CEMIP, HSPA5, TMSB10, GNAS, ABTB2, AGAP1, NDRG1, RALY, MAML2, NFAT5, TPT1, PGK1, SERPINE2, HSP90B1, GAPDH, VCL, CANX, AHNAK, KDM3A,
INTS6, GMDS, PKM, ANKHD1, FTL, NFIA, MSI2, POLR2A, SLC38A1, IER3, CBFA2T2, SERINC5, BZW2, KRT18, APLP2, CTNNA1, RPS24, CLIP2, ARL6IP1, RABGEF1, TPM4, HSP90AA1, HSPD1, STT3B, RTN3,
SQSTM1, ATP1A4, TIMP2, P4HA1, EPCAM, TSC22D2, NKD1, SLC12A2, KCMF1, SLC2A3, KLF5, DLG1, DCBLD2, CEMIP2, FBXO11, SCD, ZSWIM6, MGAT5, FNDC3B, SLC2A1, CALU, TFRC, EZH2, ERO1A, CDK13,
STAU1, ARIH1, RAB1A, TNIK, HDLBP, SNTB1, EEPD1, ITGB1, PDLIM5, ACTN4, HSPA8, ARHGAP26, LDHA, FMNL2, PABPC1, YWHAZ, GFPT1, EHBP1, OSBPL10, PICALM, TBC1D8, MAP4, PTPRJ, MORF4L2, ANXA2
